Organism: Homo sapiens
Source: Enrichr library Sciplex Drug Perturbation Signatures 2025
Set type: genes differentially expressed after treatment with a drug or compound
Resource: https://jaspar.elixir.no/

Up-regulated or higher (499):
G3BP2, GNL3, UTRN, UBR5, RCL1, RPS25, PRKCB, SRMS, KIAA0586, NSD3, MARCHF7, WNT5B, BCAS3, SLC2A3, FTH1, TMBIM6, ATF7IP, DLGAP3, TBL2, RPL37, GLCCI1, PAPOLA, IP6K1, SASH1, POLK,
SF3B3, ACD, TRIM24, YWHAE, SLC7A11, SSBP2, VRK3, HADHA, ZFPM2, SMC6, FTL, LITAF, AFDN, EZH2, TMEM164, PFKFB4, UFL1, STON2, ZSWIM6, TUT4, RAB27B, USP6NL, CAMKMT, NR6A1, SLC35E1,
NARS2, FASN, VPS29, POLD2, KDM6A, DCAF6, SF3B1, PITHD1, RPL31, MFSD2B, SLC7A5, LRPPRC, RPL18A, MED4, P2RX1, ZNF609, CCT4, MAD1L1, DTL, MVD, PPP1R12A, OPA3, GSR, NCOA6, RPS19,
LAMTOR1, SETD2, RPS14, VKORC1L1, ICE2, KRT19, RSF1, RAPGEF1, RPL13A, NXF1, MCM4, TRA2B, PMF1-BGLAP, MTMR3, ABCC4, STIM1, TAGLN2, LAMB1, YBX1, XRCC4, UQCC1, MARCHF3, UBAC1, SFMBT2, BMPR2,
ALDH1A2, COPA, NRDC, LAPTM4B, MDH2, STRBP, DST, GFOD1, NEMF, SMARCC1, FER, LMBRD2, EIF2AK3, RFX7, SPG7, MBNL1, CNTNAP2, RIOK3, GGA1, SDHA, ANK1, ZNRF1, EHBP1, SON, ERI3,
RPS21, ANAPC1, ELOVL5, RARS1, PPP3CA, ATF5, NUP214, AFG2A, TOR1AIP2, USP21, KRCC1, ATP11B, TMEM131L, HNRNPU, EIF4G3, BRINP3, ADAM17, SLC39A7, RB1CC1, GAD1, ZNF320, TOM1L2, NUDT3, MYADM, GFPT1,
ANKRD23, REPS1, CENPF, HNRNPC, PIGU, ZC3HAV1, MAP4, UNK, SFXN4, RAB11FIP1, TONSL, RPL23, TNKS, NASP, SPATS2, FNDC3B, PRKDC, CDK12, RBM10, BBX, MTMR9, GTF2H3, MAP4K3, LNPK, NFE2L3,
SRPK2, IARS1, COX8A, CEP290, MED13L, RPLP2, MAP1B, RBM26, BCAT1, IPO11, DENND5A, ATRX, PMEPA1, EZR, PDSS1, ZNF43, ZDHHC17, EIF5, SLC25A15, EPS15, GPR137, FBRSL1, MKI67, ZNRF3, TANGO2,
AMFR, BTBD9, MBTD1, NR2F2, RPLP1, MYLIP, PAFAH1B2, SLC25A21, F8, PDS5A, XPO1, ARHGAP24, NIPSNAP2, KLHL23, WDHD1, XPO6, GATAD2B, VEGFA, CMSS1, KRT18, PARD3B, ACTG1, ERCC4, FOXRED2, TBL1XR1,
ATP5PB, ZRANB3, RPS8, MTREX, RORA, WASHC4, SQSTM1, STIL, CAMTA1, NUP153, MGRN1, AGAP1, ERC2, RACK1, DCBLD2, RPL28, STX5, KRT8, COA1, LMBR1, SUMF1, POTEF, MICU2, GLG1, CALR,
CLEC16A, ARHGEF12, ASH2L, SEC13, NF1, SLC38A10, USP1, RPS9, SUPV3L1, EEF1A1, KSR1, HAT1, EXO1, TCERG1, SLC10A7, CMPK1, TRIP11, NME1, JPT2, ANTXR2, RAPGEF2, CHCHD3, ST8SIA6, YIF1B, SMYD3,
LIMS1, CTNNB1, METTL15, HSP90AB1, IGF1R, NRCAM, LYL1, RPL15, DSN1, ITGAV, NAV1, SMG1, SLC25A36, AP2M1, UTP4, PLXDC2, KIF5B, BLTP2, THADA, INPP4B, GSE1, RPS18, XPO5, GDA, SPAG9,
RPL3, KTN1, LRIF1, RTN4, RSRP1, SORCS1, PSMA3, GNAS, CLASRP, FKBP5, RPS10, SACK1A, PCDH9, MYO1E, RPL35A, FOXO3, CNOT10, MBOAT2, DSCAM, LRBA, BRWD1, TIMM50, PHF14, ARG2, SSX2IP,
SNAPC1, PAN3, LYN, GNL2, ADGRV1, KLHL5, PSMB2, TOP6BL, LZTR1, USP9X, TXNDC12, METAP2, CATSPER2, UBA1, RPS28, CLPTM1, MLLT10, GALNT15, MGST3, ITGB1, TANC2, MTF2, SMURF1, STEAP1B, RPS2,
EGFL7, RAP1GDS1, SH3GL1, PKM, MAVS, LRRFIP1, VARS1, SAMD4B, ZDHHC20, MPZL1, HEATR1, IWS1, TUSC3, LOC112694756, KMT2D, PARP4, XIAP, TLK1, RPS17, PSMD14, SSR3, TBL1X, ZNF586, TUBD1, POLR3A,
SCAF11, BTBD1, HAX1, MYO18B, SLC20A2, SLC39A14, RNFT1, ATP11C, UBL4A, EP300, TRAF3, SRSF4, HBZ, UBE2B, NELFB, ANKRD27, TPM4, KIF2A, CCDC93, BCL2L1, ATXN2L, NPAS3, MCM6, PTPRA, DNAJC5,
USP34, STK17A, CHAF1A, CDYL, RBM41, UBR4, RPL37A, TTC7B, PNKD, DYM, NUCKS1, PRR11, PPIB, AFF1, KCNQ5, PTDSS1, MRPL13, ZBTB35, MTMR12, RPL12, XRN1, TFRC, KIF14, ATAD2, CSNK1A1,
UNC13D, NMU, TEAD1, EEF2, ANAPC5, GAPDH, RPL32, GPHRA, ZNF644, CCNI, PNISR, RPL14, SPINDOC, FBXL20, MIA2, HMMR, SBNO1, RPLP0, PPA1, MRPS11, SERP1, APLP2, DLG5, PIK3CB, RCSD1,
LRRC4B, FOXP1, TPT1, FDFT1, RNF10, SEC24D, NFX1, FSCN1, ASPM, LDLR, ASCC3, ZMYND8, PXMP2, CNST, SHLD2, DIAPH1, HERC2, TM9SF4, EEA1, PSPC1, MRTFA, SNX9, FBXW7, IKBIP, KHDC4,
GPATCH8, CPSF7, UBC, SESN2, RABGAP1L, VWA8, CWC27, NCOA3, RPL18, RPL11, CDC42SE2, OSBP, SECISBP2L, RAB31, ATP5F1B, XKR3, RPSA, ABI2, C1GALT1, NSUN4, MAPK14, PKP4, NCOA2, PICALM

Down-regulated or lower (498):
AFF4, ZNF148, BAZ2A, SETD5, AAGAB, TOP2B, ECD, CTNNAL1, ARB2A, HSP90B1, PLCD1, OLA1, PRR16, RERE, NUP42, NFE2, SAMD1, SEL1L3, SQLE, CTBP2, SLX4IP, CCM2, PIEZO1, AAK1, FOXJ3,
HDAC8, TTC17, KLF3, PTPN7, RAB27A, GOLIM4, CDC42BPA, CCDC88C, BSG, MCAM, GABRG3, HP1BP3, PLOD1, S100PBP, MACF1, SUSD1, ABCC5, TOMM70, PPP3CB, ASPH, PLCL1, RNF214, BRI3BP, UBE2Q2, B4GALT5,
CERT1, UBE3D, ANP32B, SORT1, MAN1A2, ZC3HC1, CRLF3, RUVBL1, AP1G1, NUP98, RNF215, SLC25A17, AMMECR1, KLHDC10, VEPH1, RPS6KA5, TMEM43, ZMYM5, ARFGEF1, CADM2, YES1, STK4, TTC3, EFR3A, MAPKAPK2,
SGMS1, CORO2A, USP25, FCHSD2, TTC28, EPRS1, BUB1, RPRD1A, LGR4, INO80, E2F3, SATB2, NAA15, RAB21, ZNF318, TNKS2, DNM2, CR1L, RNF130, LRP8, RBBP8, NUP107, CSE1L, DENND1A, TMEM209,
OSBPL8, WNK1, SEMA3A, UBA2, SOS1, RPL19, STRN3, NFE2L2, EIF4E, GAPVD1, SRRM2, CMC4, CELF1, TMEM184B, NPLOC4, MCPH1, MAPK1, CANX, ADGRE2, TFPI, MAP3K20, TAF15, BLZF1, YWHAB, ARRB1,
PHACTR4, URB1, VPS53, GBE1, ZNF146, IQGAP1, AIG1, RETREG3, PRKCSH, FAM13B, SPG11, HELZ, H4C8, SLC25A40, MED13, PRKCI, DNAJC6, CDC25C, RNF115, COPS3, AK1, PEAK1, PSMA1, CNTRL, BRWD3,
MCU, HBG2, CARS1, CKAP5, SUGP2, ATP2B4, SEPTIN11, ARHGAP15, PRKRIP1, CREBBP, IPO8, BCOR, TAF1D, UGGT2, RASA2, USP24, RICTOR, ELOVL6, HIPK2, LRRC8B, SPATS2L, GULP1, CSTPP1, NKTR, R3HDM2,
CBFA2T2, PI4KA, DNASE2, RPS6KA3, LUZP1, KDM2A, ARID1B, RNF111, NCOA4, HMBOX1, TXNRD2, GMPS, ELL2, RHEB, LIAS, PPM1E, CREB3L2, ITFG1, PIBF1, HSPB1, DNAH14, OSBPL3, WWC2, TRAK1, RCC1L,
DKC1, YDJC, DCAF17, GPBP1L1, GAB2, TM7SF3, SYNRG, NSD2, PPM1F, ATXN7L1, NUP205, ZNF106, R3HDM1, LRCH1, SLC39A11, RTN3, SLC30A7, PCNT, NLRP1, MTO1, STAT5B, UBE2D2, SMG7, PHTF2, PTBP2,
UVRAG, MSMO1, USP47, EDEM3, HIP1, ABO, IGF2R, MYO9B, ACTN4, FAM222B, WDR26, MLXIP, ZNF451, ZFX, KMT2A, VPS13C, CFAP251, VPS13B, KDELR1, HBS1L, CFAP20DC, SLC6A6, AOPEP, PPP2R5A, ZNF124,
CDK4, GLYR1, GTF2F2, SCFD2, FOXK2, PTPRC, SLC1A5, CA8, FBXL13, ACTR3, HYCC1, CTDSPL2, TXLNG, MICU1, HNRNPF, BICD1, TMEM245, SEC14L1, PALS2, JMJD1C, PLEKHM2, GPCPD1, TRPC4AP, TNPO2, USP14,
LMNB1, EIF1, RAB3GAP1, SYMPK, ESRRA, RC3H1, AKAP8L, KIF2C, ALG13, MUSK, DIAPH3, NALF1, TBK1, NIBAN1, CLIC4, HECTD4, SAFB2, ANKRD11, CTNNBL1, ABHD18, TP53BP1, SAR1B, ACSF3, RNASE3, SELENOF,
TBC1D32, SLC3A2, GNPDA1, ARL15, MORF4L2, CHD1L, PTPN12, ZFAND3, SLC6A4, GSTP1, RANBP9, ARFGEF2, HLCS, HSPD1, TIMM17A, FGF13, AQR, CNKSR3, NEDD4, WDR7, MTG2, SNX3, ABHD3, IMMP2L, METTL8,
KLHL20, CFLAR, RBM3, TFCP2, GGA2, STK26, GMPR, NT5DC1, POLG2, SET, SREBF2, ADGRB3, ANKRD17, NT5C2, ARHGAP11B, TET2, MTR, SSH2, GGPS1, PELI1, BID, FHIT, GOLGA4, MED15, KAZN,
CDK6, KIF20B, NRF1, PTCD3, TMEM131, RANBP10, LARP1, SLC25A13, SMARCA2, TTC9C, WRN, ANO10, NCBP1, DHX29, FANCM, GCN1, USP32, MBTPS1, TSEN15, CPSF6, KMT2E, AARS1, ODF2, KLHL22, RPS6KC1,
NPHP4, MOB1B, GATAD2A, CHST11, ENSA, ZC3H13, DOCK8, PRKCA, ARHGAP35, MMAB, ROCK2, PDE8A, RLF, MEIS2, ADAMTS14, QRICH1, ZC3H7B, POLA1, PIKFYVE, SIK3, GPC5, SENP6, TBC1D14, RFX2, AKIRIN1,
NBEAL1, MAP7D3, MRPS25, TCF7L2, BPTF, AGPAT3, SPRED2, MCM7, EIF4G1, NCAM2, ABL1, SCAP, SCARB1, ESYT1, NFAT5, STAT3, ATG4B, GOLPH3L, SLCO2B1, DNAJC1, HSPA5, CUL4A, NUFIP2, KPNA1, PABPC1,
STYXL1, KIF4A, RPRD2, SLC6A8, ZNF518A, PRPF40A, ETFA, FBXO42, PARP1, VASP, DBF4B, ZYG11B, NUMB, MYO1D, BAZ2B, HDAC2, DDX17, CSNK1G2, TAOK3, PDIA3, RELN, SCLT1, RHOBTB3, DDX10, UBE4B,
ACTN1, SFT2D1, LMAN2, CHD4, PPP1R14C, TM2D1, CUX1, KLHL24, MBD5, SLC22A23, NPRL3, PPP1CA, CEP350, PKD1, FLNB, TCF12, ANKIB1, TNIK, SH2B3, EIF3A, MRPS18B, RABL6, DCAF10, CENPP, DOT1L,
ERGIC1, VCL, MAN2C1, MTHFD1L, DOCK11, ADAMTS3, SCN9A, PLEKHA2, RNF213, UBE2Z, PPM1G, ATP2A2, CRADD, RAB22A, PGPEP1, MIPOL1, UBA6, TCAIM, FNBP4, SEH1L, AGO3, RABEPK, IDH1

Gene set: K562 SODIUM PHENYLBUTYRATE 1ΜM 24H
